# LJP006 BT20 24H-QL-XII-47-10

Organism: Homo sapiens
Source: Enrichr library LINCS L1000 Chem Pert
Set type: genes differentially expressed after treatment with a drug or compound
Resource: https://clue.io/

Up-regulated or higher (199):
ABHD4, AP1G1, APOC1, ARMCX3, ATF3, ATP6V1D, BAG3, BCL2A1, BCL3, BEX1, BEX3, BTG3, C5AR1, CCDC28A, CCN2, CCNL1, CD55, CDKN1A, CDKN1C, CHD1, CHI3L1, CHIC2, CHORDC1, CLDN10, CLEC11A,
CLPX, COL11A1, COMP, CRY1, CSRP2, CTBS, CTH, CTTN, CXCL8, CXCR4, CYLD, DAD1, DDIT3, DHCR7, DLK1, DLX2, DNAJA1, DNAJB1, DNAJB9, DRC9, DUSP2, EAPP, EFHC1, EGR1, EGR3,
EIF5, ENO2, ETNPPL, F12, FAM53C, FASTKD5, FCER1G, FCGR3B, FEM1C, FOS, FOSL1, FOSL2, FOXO4, FPR1, GADD45A, GADD45B, GEM, GNAS, GNPDA1, GTF2B, H1-0, H1-2, H2AC6, H2BC12, HMOX1,
HSPA6, HSPA8, HSPBAP1, IDI1, IFI27, IFI30, IFRD1, IL1R2, IRF7, ISG15, ISG20, ITPRID2, JMJD1C, JMJD6, JUNB, KCNMA1, KDM3A, KDM5A, KDM6A, KLF10, KLHL21, KLHL24, LBH, LDLR, LOC100506935,
MAFF, MAGEA4, MAP1LC3B, MARCHF6, MBIP, MCOLN1, MED17, MOAP1, MT1E, MT1F, MT1G, MT1H, MT1X, MXI1, NACA, NEAT1, NECAP1, NELL2, NEU1, NPC1, NPC2, NPTX2, NR4A1, NR4A3, NRIP3,
NUP98, NUPR1, NXF1, ODC1, ODR4, OSER1, PCSK6, PEG3, PGGHG, PLAUR, PLEKHB1, PMAIP1, POLR1C, PPBP, PPIF, PPP1R15A, PRAME, PRP4K, R3HDM4, RAD9A, RELB, RIOK3, RLF, RNF103, RNMT,
RORA, RPL17, RRAGD, RSRC2, SAMSN1, SAT1, SATB1, SCG5, SCGB2A1, SELENOP, SERPINA1, SIK3, SKAP1, SLC1A1, SLC2A3, SNAPC1, SNHG32, SNIP1, SNX11, SOCS3, SPAG9, SREK1, SRP19, SST, STK17B,
STK38L, SYBU, TBC1D15, TCN1, TERF2IP, TFPI, THUMPD2, TMEM59, TP53BP1, TPSAB1, TPSB2, TRA2A, TREM1, TSPYL2, TUFT1, TXNL4B, UBE2B, VAMP1, VCPKMT, VEGFA, ZC3H15, ZNF267, ZNF292, ZNF394

Down-regulated or lower (169):
ACSL5 ACTA2 ACTR2 ADAM10 ADCY9 ADGRG6 ADH1B ADO AHNAK AKR1B1 AKR1B10 AKR1C1 AKR1C2 ALDH1A3 ALDH3A1 ALDH3A2 ANXA3 APLP2 ARHGAP29 ASPH ATMIN AURKA B4GALT5 BASP1 BICD2
CAB39 CALD1 CAMK2N1 CAV1 CBR3 CCNA2 CCND1 CCNF CD24 CDC20 CDCA3 CDH1 CDK1 CDK19 CENPA CKAP2 CKAP4 CLIC3 CPNE3 CRABP2 CRIM1 CRYBG1 CSTA CTBP1 CYP1B1
DAG1 DKK1 DKK3 DPYSL2 DUSP4 EFEMP1 EFR3A EGFR EHF EPAS1 EPB41L3 ERLIN1 ERMP1 F3 FABP4 FAM120A FGFR3 FGL2 FHL1 FKBP1B FLNB FOXM1 FTO G6PD GALNT12
GALNT7 GCLM GLTP GPX2 HOPX ID1 IDH1 IGFBP5 IGSF3 JADE2 KANK1 KAZN KCNK1 KIF20A KPNA2 KRT15 KRT4 KRT5 LGALS3BP LMNB1 MAL MALL MGP MID1 MPZL2
MYBL1 MYH11 MYOF NEK2 NES NF2 NFIB NQO1 NR2F1 NR2F2 NR2F6 NRIP1 NUCKS1 OLFM4 PAK4 PALLD PBX1 PCNA PDLIM2 PGD PIK3C2B PLK1 PLN POSTN PPP3CA
PRKAR2B PRKCD PSCA PTGIS PTMA PURA RAB31 RARRES1 RECK RNPEP RRM2 RRP1B S100A6 S100A7 SDC1 SEPHS1 SFN SFRP1 SMAD3 SPTBN1 TACSTD2 TBC1D9 TFAP2C TFDP1 TFF1
TFPI2 TKT TOP2A TRIM16 TRIM2 TRIM29 TSKU TSPAN12 TUBB TUBB3 TUBB4B TUBGCP3 TXNRD1 TYMS UCHL1 UPK1B VGLL1 YWHAB ZFP36L2
